# BC-01-WO51_0.1uM

Organism: Homo sapiens
Source: Harmonizome dataset NIBR DRUG-seq U2OS MoA Box Gene Expression Profiles
Set type: drug perturbation
Association: gene-drug perturbation associations by differential expression of gene following drug perturbation
Measurement: gene expression by RNA-seq

Dose=0.1uM, 2-[[(2S)-2-aminopropanoyl]amino]ethyl N-[4-(3-chlorophenyl)pyrimidin-2-yl]-N-[4-(trifluoromethyl)phenyl]carbamate (Novartis, 59841814)

Increased expression (2):
- HAL (histidine ammonia-lyase)
- MUC2 (mucin 2, oligomeric mucus/gel-forming)

Decreased expression (1):
PARVA

Link: https://pubchem.ncbi.nlm.nih.gov/compound/59841814
